Organism: Homo sapiens
Source: Harmonizome dataset CM4AI KOLF21J CRISPRi Gene Perturbation Atlas
Set type: gene perturbation
Association: gene-gene perturbation associations by differential expression of gene A following perturbation of gene B
Measurement: gene expression by RNA-seq

Increased expression (286):
FER1L6, TMEM151A, SSTR1, RIMBP2, TCHH, AFM, PDZD9, OR2AG1, CDKN2B, PQBP1, MSC, ASB12, CCL3L3, PON1, DCAF4L1, CRB1, TPBGL, TMPRSS11F, TMPRSS11D, COL7A1, SLFN11, ENPP6, MYBPHL, CHRND, CELF3,
IL22RA1, PLIN4, PRELP, GYPE, GPR22, THRSP, B3GNT8, TAS2R19, PRDM13, LGALS4, LGALS2, TSHZ1, ETV7, ETV2, TNFSF4, PRR22, HIC1, PRDM1, OXT, C1D, SPINK13, F7, PTGER4, CACNG1, C1orf141,
LCN15, CRH, RLN3, OR6A2, DLX4, CX3CR1, ANKK1, NUDT18, HES2, TSSK4, ACKR5, MISP3, PNMA8B, GBP2, CAPN9, MGAT4D, HEY1, PDF, TMPRSS4, ZNF705G, F5, OR7D2, DYNAP, H3-5, ALPG,
SMIM36, CIMIP2C, LINC02268, C17orf113, LOC124902436, ACP7, TEX13D, GARIN6, CFAP206, DUSP29, DIPK1C, PCARE, CCN5, LTB, PXDC1, FGFBP2, CALCA, AXDND1, COL1A1, WNT11, TEX101, ARL5C, COX7C, CAPN11, SECTM1,
TMEM229A, LIPJ, FAM3D, CD79A, ATP12A, CXCL14, C7orf57, GSC, OVOL1, S100P, CCR9, PIWIL1, SEMA3G, RUNX3, SH3TC2, OVOL3, IL5, SCRT2, P2RY8, CARD6, IL19, ISLR, FCN3, BCO1, PRP4K,
LMOD3, KRT16, C2CD4B, GNG8, RGCC, FOSB, LPAR5, CDC50B, MAPK14, ECM1, NTSR2, TBX1, SFRP4, CNGB3, GRIN3A, GBA3, RPS21, STAB1, LAIR1, EFCAB9, SLC52A1, HCRT, C6orf163, AQP4, ARR3,
TAC3, ADAM2, PAGE4, NLRC5, ENDOU, CCL25, CH25H, CNTF, OXGR1, ENTPD2, CLEC4G, CLEC4D, EDN3, FAM163A, EPHB3, ICAM1, VWC2L, CHST5, RAD9B, DRC7, TTC29, TTC24, DKK1, POU3F2, GPD1,
ZC2HC1B, BOLA2, NR4A3, FGF9, RNASE1, PCDHGA11, HRG, SOST, MEIG1, GALP, IFNE, ATP6V0D2, LMX1A, ANKDD1A, POTEC, DND1, FITM1, SCN3A, CTSS, NTN5, DMRT1, NT5DC4, FUT6, FUT3, CD80,
OR6V1, PATE2, LAMB4, GPR150, NAT8, LGALS12, GH1, PTPN22, CKB, UBC, HINT1, NDUFS2, CHEK1, BBS9, SGK3, COX8A, COX10, POC1B-DUSP6, LCP1, SCN2A, MROH5, SPCS3, SBSN, ATP5F1D, CSPG4,
RIN2, IL17D, TCP11L2, RPL8, CCAR1, CD164L2, PDIA6, PLAAT3, EDF1, DCPH1, TDRD1, ENTPD3, PRR4, HGH1, C1orf122, UBE2L6, RPS2, BAP1, FOXJ3, PSMC3IP, SRSF8, LMTK3, GNB5, C1S, RGS2,
PPP4C, FAU, RAB5IF, CDH8, HAS2, CACNA2D2, RPS26, RPS14, GDF15, ARMC1, TAF1A, RNF26, TBC1D9B, HNRNPF, FOSL1, FOS, RPS20, TFF3, TMSB10, RPL18, LSM1, MDP1, BMP2K, MBTPS1, ATP5MC3,
ARAP3, PRPF4, PGP, MGMT, ZNF641, SRSF3, ZFYVE16, TAF7, KMT2B, FTL, TXNDC9

Decreased expression (148):
NECTIN3 DDX23 GDF5 LPP PRC1 GPR141 UBAP2L TFPI2 ABCA13 B4GALT2 RABGGTA ARNT2 SLC29A4 ATP8B3 WDR5B SLC7A14 YIPF5 PRR14L SLC41A2 PP2D1 KCNAB1 LTBP3 H3C13 NKX3-1 NECAB3
ATXN7L2 ADAMTSL3 LRRN3 GLIPR1 WBP2 MAOB PHLPP1 AARD PLAC8 GLDN ITGA4 VAPB CMYA5 CRLF2 FAM90A1 PEAR1 CCDC81 RAB27B APOL6 CLPSL1 ITGA11 ADH4 IL32 ADGRE3 BTBD19
PLA2G10 PTX3 SP140 IL12RB2 SCNN1G CFAP61 GAD1 TMEM236 MMP3 EBF2 IGFBP3 STX11 FAM178B PLAC8L1 ERCC8 UPK1A CCDC9B PCDHGA1 BAIAP3 KCNJ2 IGF1R PATL1 ESPNL SERPIND1 PPP1R3D
MS4A12 PRSS51 CD177 RBM44 NIN SIRT5 ABHD13 UGGT2 SLC38A10 KLHL8 ZNF675 SETD9 ACTR3 PCMT1 CLMN STON1 FRMD1 TANK VPS37D LANCL1 ACSBG1 CDK3 STAR NR1I2 IFI27
IVNS1ABP UPF2 CNRIP1 BNIP1 LRRCC1 PPP4R1 TP53I11 KEAP1 TNNC2 ITPKB RBM14 WDR46 KIRREL1 ZNF418 THSD4 TOR1A NFKBIZ ALKBH8 SMYD4 HS3ST5 NPR2 ZNF223 ZNF496 DIP2C HS3ST4
SSR2 STAG1 ANKHD1 PPP1R13L MRTFA WDR4 THAP6 MRC2 LRCH2 MAP2 NR2E3 SMDT1 ABHD10 SHROOM3 RPF1 PON2 NUP133 INPP4B MYADM PSMD13 ZP3 UMPS BCL3

Gene set: ALCAM
activated leukocyte cell adhesion molecule. This gene encodes activated leukocyte cell adhesion molecule (ALCAM), also known as CD166 (cluster of differentiation 166), which is a member of a subfamily of immunoglobulin receptors with five immunoglobulin-like domains (VVC2C2C2) in the extracellular domain. This protein binds to T-cell differentiation antigene CD6, and is implicated in the processes of cell adhesion and migration. Multiple alternatively spliced transcript variants encoding different isoforms have been found. [provided by RefSeq, Aug 2011] (NCBI Entrez Gene Database, 214)
